Gene list: S-Adenosyl-L-methionine (disulfate tosylate)_SW1417
Species: Homo sapiens
Database: Harmonizome dataset Tahoe Therapeutics Tahoe 100M Perturbation Atlas
Description: S-Adenosyl-L-methionine (disulfate tosylate) perturbation in SW1417 cell line (Tahoe Therapeutics)
Set type: drug perturbation
Association: gene-drug perturbation associations by differential expression of gene following drug perturbation
Measurement: gene expression by RNA-seq

Increased expression (100):
ABTB2, RBM39, ANKRD11, IFRD1, PLEC, KDM3A, HSPA5, HNRNPA2B1, ANKHD1, HNRNPH1, PPP6R3, RALY, CTBP2, NCOA3, EZH2, UBR5, TPT1, SMURF2, EPS8, TUFT1, INTS6, FUS, DYRK1A, FLNA, MKLN1,
TRA2A, CUL3, RABGEF1, EXT1, CTNNA1, SMAD3, OGA, ZFAND3, SPAG9, IER3, GFPT1, OGT, SHB, BTAF1, STX3, PSME4, MED13L, SPRED2, POLR2A, DIDO1, MARCHF6, FAM107B, DNAJC3, SNTB1, PTPRN2,
HBP1, KDM6A, STAU1, MYH9, CTNND1, SPTBN1, PUM2, EIF2AK3, CEMIP2, MTMR3, SND1, USP3, ARIH1, TFRC, RAB7A, SAMD4A, BLCAP, ERO1B, USP9X, UBE2H, RAB1A, DDX3X, ZFC3H1, EHMT1, SDC4,
DSCAM, BIRC6, FBXO11, TANC1, NUFIP2, SLC9A1, PTPRJ, STX5, MEMO1, PDIA5, ARFGEF2, RHEB, CDK13, PPP1R15A, VCL, TBC1D8, HM13, SENP5, SRSF6, ARHGAP26, UBE2E2, NUP98, AHNAK, PIK3R3, MAD1L1

Decreased expression (100):
- FTL (ferritin light chain)
- FTH1 (ferritin heavy chain 1)
- GAPDH (glyceraldehyde-3-phosphate dehydrogenase)
- MACC1 (MET transcriptional regulator MACC1)
- PABPC1 (poly(A) binding protein cytoplasmic 1)
- PPDPF (pancreatic progenitor cell differentiation and proliferation factor)
- TMSB10 (thymosin beta 10)
- RPL12 (ribosomal protein L12)
- B2M (beta-2-microglobulin)
- LDHA (lactate dehydrogenase A)
- RPS6 (ribosomal protein S6)
- HSP90AA1 (heat shock protein 90 alpha family class A member 1)
- LOC102724023 (glutamine amidotransferase class 1 domain containing 3B)
- KRT18 (keratin 18)
- CST3 (cystatin C)
- RPL18 (ribosomal protein L18)
- MAML2 (mastermind like transcriptional coactivator 2)
- GPRC5A (G protein-coupled receptor class C group 5 member A)
- RPS19 (ribosomal protein S19)
- HSP90AB1 (heat shock protein 90 alpha family class B member 1)
- RPS12 (ribosomal protein S12)
- LOC112694756 (uncharaterized LOC112694756)
- RPS3 (ribosomal protein S3)
- KRT8 (keratin 8)
- RPL23 (ribosomal protein L23)
- TOP2A (DNA topoisomerase II alpha)
- RPS5 (ribosomal protein S5)
- KRT19 (keratin 19)
- ATP1A4 (ATPase Na+/K+ transporting subunit alpha 4)
- EGR1 (early growth response 1)
- RPLP0 (ribosomal protein lateral stalk subunit P0)
- ZBTB20 (zinc finger and BTB domain containing 20)
- RPL19 (ribosomal protein L19)
- PSMA7 (proteasome 20S subunit alpha 7)
- RACK1 (receptor for activated C kinase 1)
- RPLP1 (ribosomal protein lateral stalk subunit P1)
- RPS14 (ribosomal protein S14)
- IFITM1 (interferon induced transmembrane protein 1)
- CBX3 (chromobox 3)
- CLDN4 (claudin 4)
- RPL32 (ribosomal protein L32)
- GSTP1 (glutathione S-transferase pi 1)
- RPL36 (ribosomal protein L36)
- HMGA1 (high mobility group AT-hook 1)
- IMMP2L (inner mitochondrial membrane peptidase subunit 2)
- PGK1 (phosphoglycerate kinase 1)
- YWHAZ (tyrosine 3-monooxygenase/tryptophan 5-monooxygenase activation protein zeta)
- MKI67 (marker of proliferation Ki-67)
- PERP (p53 apoptosis effector related to PMP22)
- EIF1 (eukaryotic translation initiation factor 1)
- RPL17-C18orf32 (RPL17-C18orf32 readthrough)
- TEAD1 (TEA domain transcription factor 1)
- POTEF (POTE ankyrin domain family member F)
- RPL31 (ribosomal protein L31)
- SET (SET nuclear proto-oncogene)
- RPL37A (ribosomal protein L37a)
- SLC2A1 (solute carrier family 2 member 1)
- CENPF (centromere protein F)
- TMSB4X (thymosin beta 4 X-linked)
- PFN1 (profilin 1)
- TBC1D5 (TBC1 domain family member 5)
- SOX4 (SRY-box transcription factor 4)
- RPL28 (ribosomal protein L28)
- RPL8 (ribosomal protein L8)
- KTN1 (kinectin 1)
- RPS4X (ribosomal protein S4 X-linked)
- RPS17 (ribosomal protein S17)
- P4HA1 (prolyl 4-hydroxylase subunit alpha 1)
- ATRX (ATRX chromatin remodeler)
- TMEM47 (transmembrane protein 47)
- NUCKS1 (nuclear casein kinase and cyclin dependent kinase substrate 1)
- CLDN3 (claudin 3)
- ANXA2 (annexin A2)
- IFITM3 (interferon induced transmembrane protein 3)
- TMEM123 (transmembrane protein 123)
- RPL37 (ribosomal protein L37)
- KDELR1 (KDEL endoplasmic reticulum protein retention receptor 1)
- FOSL1 (FOS like 1, AP-1 transcription factor subunit)
- LGALS3 (galectin 3)
- NCEH1 (neutral cholesterol ester hydrolase 1)
- ATP5F1E (ATP synthase F1 subunit epsilon)
- RPS13 (ribosomal protein S13)
- CALM1 (calmodulin 1)
- HLA-A (major histocompatibility complex, class I, A)
- PKM (pyruvate kinase M1/2)
- ZFP36L1 (ZFP36 like 1 zinc finger CCCH-type)
- EPCAM (epithelial cell adhesion molecule)
- RPL35 (ribosomal protein L35)
- MGAT5 (alpha-1,6-mannosylglycoprotein 6-beta-N-acetylglucosaminyltransferase)
- RPLP2 (ribosomal protein lateral stalk subunit P2)
- MYOF (myoferlin)
- ESYT2 (extended synaptotagmin 2)
- RPS27 (ribosomal protein S27)
- EXOC4 (exocyst complex component 4)
- S100A6 (S100 calcium binding protein A6)
- IFI27 (interferon alpha inducible protein 27)
- SOX9 (SRY-box transcription factor 9)
- IFI6 (interferon alpha inducible protein 6)
- FAT1 (FAT atypical cadherin 1)
- RPS21 (ribosomal protein S21)
